ERMP1
Homo sapiens, CM4AI KOLF21J CRISPRi Gene Perturbation Atlas, Harmonizome

Up-regulated genes (254):
ETV7, GJB3, CACNG3, RTBDN, CDK5R2, MPIG6B, MAPK11, ABRA, RSPH4A, RASSF10, LIAS, SLC25A11, HRCT1, SEPTIN12, MUC19, NIPAL4, ZNF843, RALGAPB, PCDHB6, CDYL, CDHR5, PASD1, ABCC9, SCNN1D, MYH15,
IQSEC1, AWAT1, SIX6, MYZAP, IL22RA1, UPB1, FCRLB, RGS22, GPR22, ALDH3B1, GRM4, LGI1, PIP4P2, TBC1D1, IL6, SRRM4, SRPK3, AP1B1, THSD8, TRPM8, GIPC3, ASAH2B, POTEF, EP400, SULT1A3,
TTLL2, TMEM86B, HGF, PLCXD3, TBC1D21, SERPINB5, RXFP1, KHDC3L, MATCAP2, GLCCI1, FRMD7, LMNTD1, SLC39A4, VAX2, GP1BB, CCIN, ADCY4, KLK15, PCDHGC4, SPINK14, WNT8B, SOX14, NFIX, PRR4, FADS6,
AOC1, SCN2B, FLAD1, SMAD3, SOCS4, RAD51D, AQP7, SLC6A1, THSD1, MIOX, ZNF492, MAS1, BEX1, TAF4B, ATOH8, ZMYND10, EMP3, C2orf78, ADGRL2, ERICH4, UBE2G1, CDK5RAP2, TGM3, PCDHGB3, GZMM,
ULBP3, TAT, CABP5, ZNF217, PNMA8C, SLC6A4, SLC4A11, DCAF8, CELA1, TNIP3, NPBWR1, TIFA, HRH4, ERVV-2, TPPP2, SLC9A6, COX7B2, TCL1B, COMTD1, RAMACL, ZNF467, IRX5, ITPKA, TMEM151A, WBP2NL,
NDUFV2, MEIG1, SLC6A2, LY6S, GSR, HELT, TMEM52B, KDM4C, OXGR1, YBX3, CST11, GGTA1, UPK1B, RDM1, MUC15, LRFN4, LAMP3, NCOR2, FSTL4, SMIM32, TAS2R46, FATE1, GNAT3, SHISA3, RIIAD1,
SYCP2, FOXD4L5, C10orf105, RNASE6, MINAR2, STING1, C2CD4D, TMEM88, GH1, SNX4, C6, LRRC8A, GOLGA8N, A4GALT, H4C14, ADSL, EXOC3L4, SNTN, MAPK1IP1L, OR6F1, CCDC152, PABPC1L2B, APLNR, MGP, ADAM8,
THAP4, SUN3, ZNF324B, PPEF2, NTN3, BMP1, MSH6, ST8SIA4, MID2, RHAG, MAGED1, PRR18, SGPP2, TEX48, CRH, GOLGA6D, CSNK2A2IP, SH3BP5L, MAGEB2, ARL5C, PCDHB7, OR9H1, AMN, ZMAT4, OR2AT4,
ZDHHC3, WTIP, BCL2L10, LGI2, MSANTD3, CHIT1, CCL18, B3GNT3, NT5C1B, DYNLT4, CFAP184, SEC14L2, BEAN1, HRG, BFSP2, SPDYC, FCGR3B, SLC25A34, CCN3, FHL1, RS1, P2RY13, ZNF222, EFCAB12, SMIM22,
TSBP1, SMIM31, ANO9, RNF20, DOLPP1, HEPN1, LGALS14, RNF8, OSR2, UPK3BL2, GNRH1, CXorf58, ABCG8, DLX3, FNDC3A, CIMIP2C, RIMKLB, BDKRB1, CD72, EFCAB3, LRRC3C, ZDHHC11B, CYP2A6, GDF11, GATA6,
FGF6, WFDC11, GCM2, SLC22A24
